# CPC007 PC3 6H-BRD-K58214070-10.0

Organism: Homo sapiens
Source: Enrichr library LINCS L1000 Chem Pert
Set type: genes differentially expressed after treatment with a drug or compound
Resource: https://clue.io/

Up-regulated or higher (51):
EN1 CEP97 PAX4 IGHM ARHGEF15 KERA PPIA DYNC1LI2 ERGIC3 BARX1 PLCE1 PTK2B APOE PHKB DTL ATP1A1 PPFIBP2 ZNF586 ARHGAP33 ZNF195 NOX4 ELK4 VAV3 CNOT3 PMP22
HSPH1 DDX18 ARHGAP35 AGRN SYNGR3 NOS3 TRPM3 DSP CIB2 TCP10L3 NABP1 NPR2 CAV2 HSP90B1 NPBWR2 MELK ADH5 FOXC2 LMX1B COL1A1 DICER1 NREP IFI44L CLN3 SMC1A
EPS15

Down-regulated or lower (18):
ARHGAP28, NPRL2, FAT1, SLC5A6, DAXX, GPRASP3, ATP6V1D, ASS1, AOAH, RAB31, CBFA2T2, B4GALT7, OXCT1, LINC00574, ERG, ZNF862, CDK5RAP3, DENR
